LJP005 MCF10A 3H-NVP-BEZ235-10
Homo sapiens, Enrichr library LINCS L1000 Chem Pert

Set type: genes differentially expressed after treatment with a drug or compound
Resource: https://clue.io/

Up-regulated or higher (70):
- ADGRG1 (adhesion G protein-coupled receptor G1)
- ADH1B (alcohol dehydrogenase 1B (class I), beta polypeptide)
- AGTR1 (angiotensin II receptor type 1)
- AKAP13 (A-kinase anchoring protein 13)
- ALCAM (activated leukocyte cell adhesion molecule)
- ATF3 (activating transcription factor 3)
- BASP1 (brain abundant membrane attached signal protein 1)
- CBLB (Cbl proto-oncogene B)
- CBR3 (carbonyl reductase 3)
- CCNG2 (cyclin G2)
- CD24 (CD24 molecule)
- CD55 (CD55 molecule (Cromer blood group))
- CDKN1B (cyclin dependent kinase inhibitor 1B)
- CFD (complement factor D)
- CLEC2B (C-type lectin domain family 2 member B)
- CYTH1 (cytohesin 1)
- DDX3Y (DEAD-box helicase 3 Y-linked)
- DNAJC12 (DnaJ heat shock protein family (Hsp40) member C12)
- DUSP1 (dual specificity phosphatase 1)
- EIF1AY (eukaryotic translation initiation factor 1A Y-linked)
- EVI2A (ecotropic viral integration site 2A)
- FOLR1 (folate receptor alpha)
- GABARAPL1 (GABA type A receptor associated protein like 1)
- GADD45A (growth arrest and DNA damage inducible alpha)
- GDF15 (growth differentiation factor 15)
- GPR137B (G protein-coupled receptor 137B)
- GPX3 (glutathione peroxidase 3)
- GPX4 (glutathione peroxidase 4)
- HBP1 (HMG-box transcription factor 1)
- HMOX1 (heme oxygenase 1)
- HSD17B11 (hydroxysteroid 17-beta dehydrogenase 11)
- IRS2 (insulin receptor substrate 2)
- KCNK1 (potassium two pore domain channel subfamily K member 1)
- KDM5D (lysine demethylase 5D)
- KIF14 (kinesin family member 14)
- KLF2 (KLF transcription factor 2)
- KLF6 (KLF transcription factor 6)
- KLF9 (KLF transcription factor 9)
- KLHL21 (kelch like family member 21)
- KRT15 (keratin 15)
- LXN (latexin)
- MAF (MAF bZIP transcription factor)
- MCOLN1 (mucolipin TRP cation channel 1)
- MFAP5 (microfibril associated protein 5)
- MGP (matrix Gla protein)
- PDCD4 (programmed cell death 4)
- PDK4 (pyruvate dehydrogenase kinase 4)
- PEX11A (peroxisomal biogenesis factor 11 alpha)
- PIK3IP1 (phosphoinositide-3-kinase interacting protein 1)
- PLAU (plasminogen activator, urokinase)
- PRKAR2B (protein kinase cAMP-dependent type II regulatory subunit beta)
- PTK2 (protein tyrosine kinase 2)
- RARRES1 (retinoic acid receptor responder 1)
- RGS1 (regulator of G protein signaling 1)
- RGS2 (regulator of G protein signaling 2)
- RPS4Y1 (ribosomal protein S4 Y-linked 1)
- SAT1 (spermidine/spermine N1-acetyltransferase 1)
- SATB1 (SATB homeobox 1)
- SFRP1 (secreted frizzled related protein 1)
- SLC35F2 (solute carrier family 35 member F2)
- SRGN (serglycin)
- STX1A (syntaxin 1A)
- SYNE2 (spectrin repeat containing nuclear envelope protein 2)
- TFPI (tissue factor pathway inhibitor)
- TMT1A (thiol methyltransferase 1A)
- TPBG (trophoblast glycoprotein)
- TSC22D3 (TSC22 domain family member 3)
- TSPO (translocator protein)
- TUBA1A (tubulin alpha 1a)
- YPEL5 (yippee like 5)

Down-regulated or lower (47):
- ACTN1 (actinin alpha 1)
- ADA (adenosine deaminase)
- ADGRL2 (adhesion G protein-coupled receptor L2)
- ADM (adrenomedullin)
- ALDH5A1 (aldehyde dehydrogenase 5 family member A1)
- CDC25A (cell division cycle 25A)
- CEACAM5 (CEA cell adhesion molecule 5)
- CEACAM6 (CEA cell adhesion molecule 6)
- CHST2 (carbohydrate sulfotransferase 2)
- CTSH (cathepsin H)
- CYP4B1 (cytochrome P450 family 4 subfamily B member 1)
- EFNB2 (ephrin B2)
- EREG (epiregulin)
- FEZ1 (fasciculation and elongation protein zeta 1)
- FOLR1 (folate receptor alpha)
- G3BP1 (G3BP stress granule assembly factor 1)
- GPI (glucose-6-phosphate isomerase)
- GRWD1 (glutamate rich WD repeat containing 1)
- HAS2 (hyaluronan synthase 2)
- HPGD (15-hydroxyprostaglandin dehydrogenase)
- HSPA1A (heat shock protein family A (Hsp70) member 1A)
- ISOC1 (isochorismatase domain containing 1)
- JMJD6 (jumonji domain containing 6, arginine demethylase and lysine hydroxylase)
- KLK11 (kallikrein related peptidase 11)
- LCN2 (lipocalin 2)
- LEF1 (lymphoid enhancer binding factor 1)
- LTF (lactotransferrin)
- MMP12 (matrix metallopeptidase 12)
- MYH10 (myosin heavy chain 10)
- NIP7 (nucleolar pre-rRNA processing protein NIP7)
- NKX3-1 (NK3 homeobox 1)
- NRN1 (neuritin 1)
- PNN (pinin, desmosome associated protein)
- RCN1 (reticulocalbin 1)
- RNF128 (ring finger protein 128)
- RPIA (ribose 5-phosphate isomerase A)
- S100A12 (S100 calcium binding protein A12)
- SCGB2A1 (secretoglobin family 2A member 1)
- SLC7A11 (solute carrier family 7 member 11)
- SMC1A (structural maintenance of chromosomes 1A)
- SPRR1A (small proline rich protein 1A)
- SPRR3 (small proline rich protein 3)
- SQLE (squalene epoxidase)
- TF (transferrin)
- TFF3 (trefoil factor 3)
- TFRC (transferrin receptor)
- XIST (X inactive specific transcript)
